KPNA7
Homo sapiens, Harmonizome dataset LINCS L1000 CMAP CRISPR Knockout Consensus Signatures

karyopherin alpha 7 (importin alpha 8).  (NCBI Entrez Gene Database, 402569)

Link: https://ncbi.nlm.nih.gov/gene/402569
Set type: gene perturbation
Association: gene-gene associations by differential expression of gene A following perturbation of gene B
Measurement: gene expression by L1000 assay

Increased expression (250):
ADIRF SFRP4 CXCL14 PLAAT3 TIMP3 PLA2G2A IFI27 MT1M POLR2D RNASE1 KLF6 DCN COMP ZNF423 PTGIS SPINK1 ADH1B FABP4 THBS1 COLEC12 BMP4 TGFB3 CFB SAMSN1 CCN2
SRC ABCA8 TMEM176B ADIPOQ HNMT RARRES2 AZGP1 IFI6 AHR ECM2 APOD ALDH1A3 ACKR3 CTSK CD14 ASS1 ICAM2 MGP AKR1C2 SRPX2 SERPINF1 CXCL13 SELENOW SERPINA5 EVI2A
ANGPTL2 GATA6 EGR1 POSTN CTSH MXRA5 KRT19 HSPA1A MATN2 COX7A1 ATF3 RTN2 MAFF S100P SSPN CRYAB FIS1 MIR22HG CD93 CPM EMP1 THBS4 CEL NVL PIEZO2
CD163 CYBA ISLR GPRC5A LUM CNPY3 TSPAN13 PECR EGFL6 NPEPL1 CXCL11 G0S2 CD52 RPS27L TNFAIP6 CFH TSPAN1 ASPN MBL2 PTPRC FKBP11 GOLT1B CLEC3B DEPP1 TGFBR3
MNAT1 PLIN1 THBS2 GPX1 WSB1 BPHL SLC17A5 BEX1 MMP1 MYRF TPPP3 TNFSF10 GMFG ATP9A RGS1 CD36 ZNF586 LGALS4 TSPAN8 LPAR1 CEACAM1 OPTN INHBA GADD45A IGFBP6
PLIN2 EDNRA LIMCH1 MX1 FMOD BBX GPX7 SCGB2A2 RGL1 GPX4 MFAP2 AEBP1 DDIT3 RSAD2 ARHGAP29 MMP19 SERPINB1 C3AR1 GPX3 SIX1 HMOX1 FBLN1 MAST4 COX7A2 BIK
HSPB8 LXN CILP VAMP8 VSIG4 KRT7 RABAC1 PDE4DIP DAPK1 FNDC3B SCGB1D2 KDELR3 ALOX5AP CCL20 P2RX4 SYNE3 FRMD4B COL3A1 FILIP1L SULF1 LYPLA1 GUCY1A1 CHRDL1 RPS4Y1 DDR2
SNRPG PMP22 ANO1 CLIC5 LEPROT PALMD COL11A1 SNAI2 CRIP1 PTER ZDHHC6 INSM1 LAMP5 DSP SNHG32 KLF9 TMEM176A FCGRT LCP1 MVP AOC1 FN1 AIM2 GAB2 OAS1
SLAMF7 OPHN1 HCLS1 AK1 OLFML3 COL14A1 PLAAT4 CCDC90B CLDN7 EIF5A RCBTB2 PCOLCE GPRC5B DNAJB9 PENK SLC2A10 MRPS18A RBM34 FRS2 SERPINB8 REX1BD COL10A1 AKR1C3 PNKP ADGRG2
GPD1 SOWAHC AKAP9 LST1 GPX2 CTSZ FBLN2 SERPING1 HSPA2 C3 LMCD1 AKR1C1 MFAP4 SCRG1 IFI44L CCL2 RRAGC COPZ2 EPCAM MS4A4A AGAP1 LRRC15 CDO1 ABLIM1 ZFHX4

Decreased expression (249):
NUSAP1, PRPF4, BASP1, RAD23B, HS2ST1, SERPINE2, SORL1, SSBP2, ACAT2, ALCAM, SNCA, IMPA2, TMEM158, ATP6V1D, H2AX, FGF13, TNC, ODC1, ATP8A1, FLNA, CDH13, G6PD, SYNGR3, RFC5, IKBKE,
FGFR3, WT1, SLC4A1, TMX4, STC1, LEF1, AHSP, NRGN, NMU, XK, LRIG1, SPTSSA, RBM38, DMD, SHCBP1, DHCR24, P3H2, CCDC47, PCP4, LMNB1, PTGS2, ADARB1, RNF167, CRISP3, IGFBP2,
KIF20A, SLC6A8, SLC7A5, NOTCH2, PHB2, CHPT1, PAK1, GANAB, TSPAN5, RRM2, DGKZ, GRIA2, TFAP2C, SPINK5, ALAS2, GPM6A, CST3, SERPINB4, MPO, NIBAN1, TNFSF13B, UGT2B28, KRT1, PRPS2, MYBL1,
SMC2, NETO2, GNAS, PRC1, RACGAP1, IL27RA, CADPS2, GPD1L, SMARCA4, PDZK1IP1, ERLIN2, TSPYL4, PCYOX1L, HBB, ANPEP, CLCA2, HYOU1, MTMR1, SEMA4C, SLC46A3, NEK2, POLE3, DHCR7, ADD2, BEX3,
CD200, SPRR1B, TUBGCP4, BRCA1, GREB1, SALL1, RTF1, S100A7, CDC7, UNC119B, SET, FGG, ING2, WASF1, AQP3, PDLIM2, LOC283683, TLE4, PUF60, RERE, WNT5A, SLC2A1, DPYSL3, KIF11, NLGN4X,
EIF3B, PTDSS1, EFHD2, MKNK2, SVIL, HIRA, SMC1A, ABCC4, ZBTB18, RNF130, STAT1, NTS, CHRM3, FOXM1, TRIM58, TBL1X, COPS7A, CSGALNACT1, AFG2B, CELSR2, PKM, SF3B3, RRM1, CSF3R, SOCS1,
HBD, KIF15, PGD, TUBG1, ECPAS, FBXW2, ATP2A2, SLC35A3, PFN2, CADM1, PCSK1, KANK2, PI3, PIK3CD, GOLM1, ATP1A1, WSB2, COQ2, FOXG1, KRT6A, NCALD, GARS1, PKP1, UBA1, CRYBG1,
ZNF185, TOP2A, EPB42, TPI1, PCLO, NDST1, VSNL1, ALAD, TACC3, EPRS1, CITED2, PTTG1, REST, HLTF, SEPTIN9, CHN1, HERC2, SLC7A1, SGK1, CLIC3, CDCA4, CRKL, IDH2, CNN1, VOPP1,
PACSIN3, NT5DC2, ARL4A, MSMO1, OIP5, NPTX2, PRKCA, PIP4K2B, GYPC, SLC37A4, DPYD, SERHL2, HSPA4, BNIP3, MCM2, TBC1D5, PRPF19, SPRR1A, SIAH2, AAGAB, LTA4H, SPRR2B, RRAGA, ADCY3, OCRL,
DCXR, CIT, CXCL12, PDZD8, TOP2B, PEA15, TRMT5, NDRG3, USP7, KAT2B, MBD1, MARCHF8, HHEX, ADGRA3, SLCO4C1, DCPS, CCNB2, CD302, DLK1, CDC42EP3, RRAGD, FECH, UBE2E3, GLB1L2
